Organism: Homo sapiens
Source: Harmonizome dataset LINCS L1000 CMAP Chemical Perturbation Consensus Signatures
Set type: small molecule perturbation
Association: gene-small molecule associations by differential expression of gene following small molecule perturbation
Measurement: gene expression by L1000 assay

Increased expression (5):
PCDH11X, PSG2, PSG3, TRMT9B, POU4F2

Decreased expression (2):
- BMP4 (bone morphogenetic protein 4)
- DIAPH2 (diaphanous related formin 2)

Gene list: BRD-K93138145
